Organism: Homo sapiens
Source: Harmonizome dataset LINCS L1000 CMAP Signatures of Differentially Expressed Genes for Small Molecules
Set type: small molecule perturbation
Association: gene-small molecule associations by differential expression of gene following small molecule perturbation
Measurement: gene expression by L1000 assay

Increased expression (83):
VIM, TAP1, CD9, IL6ST, CXCL8, AKR7A2, H1-0, PDGFRL, STMN1, PSMB8, SLC20A1, SNN, KRT8, GDF15, VCAM1, PRIM1, ARHGAP29, TMEM106C, CENPU, CDK2, DCK, RCAN1, FCGBP, ACKR3, PCLAF,
RHOC, CCNG1, GSTM3, TUBA1A, SDC2, FOLH1, NIBAN1, CCNE2, FHL1, MAFF, DTL, BMP2, RAD51AP1, PSMB9, FANCI, CAPN1, EMP1, SORBS3, MX2, BRCA1, LIG1, COL11A1, GALNT12, KLF9, DGKA,
ADIRF, HBB, MFAP5, CDKN1A, PDE4DIP, FAM111A, ADD3, PYCARD, WEE1, BIRC3, FN1, TSPAN4, 1060P11.3, TYMS, KRT19, GAS7, MATN2, RAB29, FGFR3, MDK, ATF3, HEBP1, EYA2, SLC4A4, CDK1,
SELENOW, DDB2, CD36, SNHG32, ERBB2, CCL2, HLA-B, GREM1

Decreased expression (61):
ACACA, ACSL1, ALDH2, APOC1, AURKA, AUTS2, BOP1, C1QB, C7, CCDC86, CCNA2, CCND2, CDC20, CDC42EP3, CEACAM5, CEACAM6, CENPA, CENPE, CENPF, DACH1, DEPDC1, DHCR24, DHCR7, EBNA1BP2, EIF3B,
FLRT3, G0S2, GATA6, GRWD1, H2BC5, HMGB3, HMGCS1, HOPX, HSD17B10, INSIG1, KAZN, KIF20A, KPNA2, LEFTY1, LMNB2, LPCAT1, LSM7, LUM, ME1, MYC, NDNF, NEBL, NEFH, ODC1, PAK1IP1,
PUS7, S100P, SCARB1, SCGB1A1, SFTPC, SQLE, ST6GAL1, THSD7A, TIMM13, UBE2S, WT1

Set: BRD-K59456551_l-glutamic acid, n-[4-[[(2,4-diamino-6-pteridinyl)methyl]methylamino]benzoyl]- [cas]_VCAP_24.0_h_10.0_um
